MSGN1
Homo sapiens, Harmonizome dataset CM4AI KOLF21J CRISPRi Gene Perturbation Atlas

Set type: gene perturbation
Association: gene-gene perturbation associations by differential expression of gene A following perturbation of gene B
Measurement: gene expression by RNA-seq

Increased expression (193):
EDAR, CHADL, SLC6A7, ZNF503, SCGN, MS4A4A, GPR162, BTK, GFRA4, CD6, ABCC9, HLF, ZBTB16, OR2A5, PVRIG, ERAS, DPF3, NTRK1, SIX1, SIX6, GRXCR2, PDZD9, RGPD1, KCNE1, OXT,
ATOH8, BMP5, MRC1, TMC2, SP6, GMFG, TDRD6, GNAT3, GSTM5, HBA1, DSG3, DMRTC1B, UCN2, RPE65, LYNX1, PTGFR, REM2, SPATA31H1, BNC1, FOXN4, PDC, RSPH4A, OR1C1, CATSPERH, SPATA25,
OR8G5, LTB4R2, AVPR1B, C3AR1, ZC3H11C, LY6S, AKAIN1, GLYATL1B, GARIN5B, TBXT, MISP3, PCDHGA9, KCND3, VSIG1, S100P, INSRR, CFAP45, AWAT1, MSX1, UROC1, IL31RA, CD48, CLDN24, SAA4, C6,
KL, UBE2QL1, NDP, SMCP, IL16, GPR85, PABPC1L2A, PTH, ISOC2, CRTAM, PCDHGA2, ENTPD8, GABRR3, CDH10, CD5L, HPX, ERICH6B, KAZALD1, PTF1A, LRRIQ3, TIGD3, LCN1, NOX1, DPRX, PIH1D2,
GSTT2B, KCNA6, FOXE3, MUC17, HCRT, GOLGA8T, GJC2, HSFX2, OPN1MW, ORM2, ALDH3A1, GPR62, DLX5, NTN5, TF, BSPH1, KCNV1, SPATA9, SST, P2RX6, HOPX, MS4A7, IGFBP5, KCNK4, LY6G5C,
GPD1, TECRL, CYP4B1, NLRP9, CD22, NUTM2F, SNTN, MNX1, CARD18, SLC51B, TNMD, FCN3, PCDHGB5, TRPM1, DUSP26, ABCA4, SLC22A9, CCDC87, TPRX1, RP1, MAPK8IP1, LOC124904542, LIG4, PMP22, TFEB,
PKP2, NUDT14, RIPOR3, PNMA8A, PRKAG1, CDIN1, CRYBB2, ZFP57, DPH5, VILL, FYN, MAT2A, JSRP1, TMEM236, PSD4, PCDH20, MYCL, SLC9A9, PTS, DNAI1, NOP2, PDP1, TCFL5, PGAP4, BRPF3,
ZNF449, FCHO1, SRPK2, NIT2, PLET1, NMI, FBXO8, EML6, SNX14, MICAL1, SFRP5, TNRC18, USP19, RAB23, TMEM51, NEK7, GPD2, GPR137B

Decreased expression (80):
CTNNBIP1 CCL2 FRAT1 INHBE SDCBP2 C2CD4D PRPF40B CAPN6 TMEM256 ACSL6 NT5E IFI6 KIAA2012 B3GALT2 DRP2 TMEM275 PROB1 FKBP6 MBLAC1 CLDN18 CLDN14 RASD1 MINDY4B CFAP53 WNT5A
FAM209A SLC11A1 ZC3H12D RAB40A RSAD2 HCK PRM1 ST18 KLHDC1 PAK1 HSPA5 SEC23A KCNK10 GIT1 GPRASP2 NRTN TTLL5 VPS35L BCL2L2 EPB41L2 SPATA21 LDLRAD3 POLK SFRP2 CRTAP
THRAP3 SMARCAL1 UVSSA CANT1 QRFPR COX6B2 RABEP2 NMRK1 GRN DDIT4L CCNJL FER1L5 ADGRB2 SOX3 MPI SLC49A3 MMP21 C6orf52 SLIT1 CDX4 MAP1LC3B2 TTLL11 RPLP2 SCUBE3 SLC38A4
RELCH RCBTB1 NT5C2 RHOBTB3 ADAMTS6
